# BE-79-QU25_0.1uM

Organism: Homo sapiens
Source: Harmonizome dataset NIBR DRUG-seq U2OS MoA Box Gene Expression Profiles
Set type: drug perturbation
Association: gene-drug perturbation associations by differential expression of gene following drug perturbation
Measurement: gene expression by RNA-seq

Dose=0.1uM, Emetine, Translation inhibitor targeting RPS14, RPS20 (Novartis, 10219)

Increased expression (847):
UBC, RPL3, AIMP2, EIF6, RPS9, PUF60, RNF181, SMG9, GPATCH4, FAU, TRIP6, UPP1, EIF3D, RACK1, VGF, EXOSC4, HNRNPF, OSER1, NSUN5, TUBA1C, TMBIM6, AEN, VIM, RNASE7, RUVBL2,
RPL4, ID1, CD63, EEF1D, CLIC1, NOP53, CCT5, MYL12B, CCT3, RAB32, NME1, SPHK1, ATF4, EIF2S1, RNF114, FOXD1, SNAPC1, SLC25A21, DPF2, LDHB, PSMD8, RBM4, PSMA7, CSNK2B, KRT18,
TOMM34, BEX2, IMPDH2, RPL10A, NOP16, RSL1D1, PSMB3, RRP9, SLC3A2, IL11, MED10, PES1, WDR74, GPN2, PSMC5, NXT1, NPM1, SERTAD1, NUDC, PFDN2, CCT6A, EIF3K, PFN1, RPL7A, FBL,
RPL19, NDUFA6, RBM42, GADD45A, IMP4, CHTOP, ZNRD2, EBNA1BP2, YIF1A, C8orf33, POLR3D, UROD, PSMD4, PSMB7, ZNF655, PSMA5, SF3A1, PSMB1, NOL7, NOP56, EIF3L, CCT2, ZNF593, MYC, AATF,
RNASE1, PSMC3, PNO1, UQCRFS1, TPX2, AK2, RRP12, EIF5, PRPF38A, AUP1, PPIF, EIF3G, CHCHD2, POLR2G, NR4A3, EIF2B4, FARSA, MTCH2, CREB3L4, PEA15, EIF1, IL32, CSRNP1, KIF2C, ZYX,
BYSL, EIF3B, NANS, PSMB2, MRPS18B, PTTG1, DDX10, DDX56, RASSF1, SNW1, SLC25A5, FRG2C, EMD, EWSR1, GALE, TXNL4B, PTRH2, SNU13, TP53RK, XRCC5, AAR2, LRRC59, PPM1G, DDX5, COPS6,
RPL11, HGS, ZFAND2A, TRAPPC4, KIF22, TUBA3C, UFD1, PQBP1, PPY, NLE1, EMC6, SF3B2, NELFE, ADRM1, ATIC, MRTO4, TNFRSF12A, NOSIP, MRPL58, TARDBP, RP9, RPS27A, DCAF7, PPP1R15A, PELP1,
BUB3, ID3, COX5A, JUN, ATG101, AAMP, DNTTIP1, PSMD2, TRIM47, CDCA8, DCTPP1, MAFF, FASTKD4, ATP6V0B, CDC42EP1, BTN3A3, MAGEA1, UBXN1, COX6A1, EIF2B2, TMEM205, TRIM27, RPP25L, ARRDC4, POLR1E,
CYCS, PSMD9, HJURP, GTF2A2, GRSF1, JMJD6, SMTN, ATP5F1B, ZPR1, MRPL15, PPP1R35, GPANK1, YBX1, CDC45, LENG1, CUTA, ZNF622, USP36, YBX3, YRDC, RALY, SCO2, MRPL10, ATP5PB, PSMC2,
EXOSC5, EIF3M, NOP2, BUD23, NOB1, TACC3, DRAP1, DPH2, GRWD1, ILF2, GSTP1, XRCC6, DDTL, DKC1, YWHAB, FRMD6, POLR3C, NPPB, NAT9, CTU1, CKS1B, PIP5K1A, RRP1B, EPHA2, STOML2,
PSMB6, BCL2A1, MAP1LC3B, ARFGAP1, TBCC, PSMD7, TPM2, MYEOV, MDH2, AREG, CCND2, PCLO, SQSTM1, MRPS17, DYNC1LI1, CHURC1-FNTB, SCAND1, TMEM11, PAICS, ARPC5L, MTCH1, RIC8A, PA2G4, NDUFB11, NACA,
CCT4, PHC2, MRPL9, DUSP12, PDCD11, COX19, PSMG2, CCNI, PYCR1, AIMP1, CCDC137, MPLKIP, RANGRF, DCUN1D5, MCM7, UMPS, CSTF1, C11orf68, RRP8, EIF3I, ASB1, NTMT1, PITPNB, CIRBP, SF3A3,
E2F4, NFKBIB, KIFC1, UBIAD1, POLR2C, SF1, MAGEA3, AAGAB, PCID2, CMSS1, BRF2, MRPL37, PHB2, TUBA1B, ZNF787, RPS6, AFG3L2, YDJC, RPL26, DDIT3, HNRNPM, TUFT1, CDT1, TERT, RAB5IF,
PDLIM4, PKMYT1, BAG1, PFDN5, AURKAIP1, CUL4A, RBX1, ITPA, NAA50, SNRPA, TXNIP, WDR46, TSSC4, TXNDC17, PRMT5, KPNA2, RPL5, SRMS, IER2, BDNF, LDLR, UBE2T, TOMM40, RHNO1, NUP85,
NT5C, UQCRH, TRIR, EMG1, EIF3F, TRA2B, MRPL46, SMAGP, ALDH18A1, POLDIP3, LRR1, MRM3, PSMC4, WDR33, USP39, GART, COA4, TEX10, ZFAND3, DUSP2, RXYLT1, CDCA4, SPATS2L, DHX30, NDUFB9,
ZWINT, CORO7-PAM16, CDKN3, NFKBIE, TIMM9, HNRNPC, TMX2, GADD45GIP1, RPS3A, SLC43A3, ERCC1, MCFD2, RPL9, ELL, CTNNA1, SLC25A19, DPH5, CCNB1IP1, DGUOK, TAGLN, DCP1A, EIF2B5, UTP3, CDC20, DHX33,
MRPS9, ZNF574, PINX1, UBE2D3, CYSTM1, NOP58, SFPQ, CTSC, FOSL1, ERH, ARFGAP2, LIN37, PELO, GCNA, LAMB3, EID2, MRFAP1, RFTN1, QTRT1, EEF1A1, RNPS1, PCMT1, EDF1, MCL1, CLK3,
MAD2L1BP, HNRNPH3, CCDC50, RAN, MRPS16, ORC6, C19orf25, OVCA2, DELE1, GTPBP4, CD274, ODF2, ZNF143, PIM3, ARMC6, PMF1-BGLAP, MIS18A, ZNF207, MRPS18A, TANK, RBPJ, GOSR2, ECD, FANCE, EEF1E1,
HIF1A, PSME2, GOLT1A, MRPS27, TUBA1A, OTUB1, MRPL39, ERVK3-1, SNRPD2, RPAIN, FRG2, NAV3, FLNC, SERF2, LY6K, MRPL47, NDUFB4, MRM2, CIAO2B, UTP14A, E4F1, MAP2K3, RSL24D1, MGME1, ECI1,
EXOSC3, EFTUD2, DDX27, SH2D5, ZNF296, RPS8, ZFPM1, GNL1, CREB5, PRC1, RNF7, SAR1B, XAGE1A, DDX39B, LLPH, FLII, PTP4A2, ENO1, EIF3C, RPL22, AOX1, POLA2, DNPEP, IKBKG, RCHY1,
MAP1LC3B2, TIMM50, FGF5, GNL2, PAIP1, RPS13, ALKBH2, LBHD1, YWHAG, GPN1, RTCB, PPIE, PSMA1, FAM241A, RNF115, FHL2, MYL12A, PTBP1, WDR77, NIFK, GAR1, TFPT, COPRS, NDC80, BANP,
UBE2S, OXLD1, MRPL41, NR1D1, DTL, MAGOHB, FXR2, DDX24, GLRX3, CDC37, DNAJA3, TRMT61A, PARP6, DPM1, TAF9, SCRN1, DCTN2, SLC20A1, ZNF581, NOL12, SELENOS, MRPL52, TMEM70, RFPL4AL1, OXCT1,
PPP3CA, RANBP1, TNFAIP3, DHX15, CERS6, UTP4, HAUS7, TSG101, OLA1, CDC6, RND3, TEAD4, SNAPC2, FAM86B1, MRPS11, RPL36AL, PRELID3A, VPS25, C8orf76, CTNNBL1, SLC35G2, BRIX1, NPM3, HDAC9, CEBPG,
METTL18, ARPC2, SERBP1, RRS1, TRMU, VAPA, APOLD1, CCNB1, DNTTIP2, SRFBP1, AAAS, CLTB, ARID5A, RPS5, SURF6, LRRC42, AKAP8L, FBXO22, TNFAIP8L2-SCNM1, CEBPB, LRRC37B, DMAC1, RNMT, DUT, RPF2,
GMNN, MRM1, BAG2, ARC, STX5, PAGE2, ELP3, NDUFAB1, RPL6, BOLA2B, CSRP1, MRPL21, KHDRBS1, BRCA1, PRMT1, TFIP11, EVA1A, KHDRBS3, RFLNB, MRPL32, BAIAP2L1, NEURL3, UTP6, ATG4B, TRAIP,
DDX39A, PITX1, SRP68, PSG4, MED15, ATP5MC2, UBE2E1, IFRD2, CNBP, EEF2KMT, RANGAP1, MIER2, NDUFS3, NR2C2AP, BID, SEC13, RPL7, NAA20, HSPA9, FUBP1, AKAP8, SMAP1, SLC25A38, COPS3, ETV4,
NDUFV3, IL6, DOHH, MRPL18, ZNF598, TAGLN3, TBL3, ZFP30, SDSL, ABT1, PRCC, TSTD1, RELA, PSPC1, TYMS, PHF23, FSD1L, SRP72, PUS1, CRK, PRPF4, TPI1, RPL15, CNRIP1, MRPL51,
ATG12, MARK1, ZNF579, OSGIN1, RABEPK, HEMK2, CDV3, UCK2, MRPS15, FAHD2A, GEMIN6, METTL1, NOL10, COTL1, WDR73, PPP2CA, RBM8A, DNAJC5, U2AF2, MITF, AKIRIN1, HACD1, PIMREG, NDUFB8, IFRD1,
EGR1, ARL14, SMOX, NAIF1, TMEM14C, NCBP2, NGDN, TRMT5, SAP18, XRN2, DNAJC21, INSL4, ZNF776, DGKD, PVR, GNL3, ARF4, NUDT5, IP6K2, SURF2, RELL2, ETS1, NSA2, MRPS10, MCRIP2,
EMC8, SCAF1, LRRC8E, CCDC51, FLOT1, TRAF1, RBMX, HSPA4, SYP, ZC3H14, PHF21B, NASP, CORO1C, RPL14, ZNF772, MRPS23, SUV39H1, SEPSECS, CPSF6, DPF3, RRN3, HNRNPU, SYNE1, KCNQ5, CSTF2T,
SUCLG1, UAP1, SUB1, MED8, MRPL12, MTG2, SPCS1, SSRP1, TFE3, MUC2, C1orf52, ACOT1, BTG3, SAT2, PCDH8, CTNNAL1, DDX49, AXIN1, DLST, TBKBP1, NRG3, MAGEA12, TGFA, ATP5PO, EXOSC8,
MCM10, NCBP2AS2, NAA10, TMEM138, PLIN2, FAF1, PPME1, ZNHIT2, ZMYND19, SPAG5, ZNF256, WDR75, RPL10L, TUT1, TTC9B, LETM2, ACADVL, PARVA, COQ9, SETD7, UTP18, EXOSC1, PPAN-P2RY11, DGKI, GSPT1,
PCNA, DR1, WBP11, DRC5, MIURF, PAFAH1B1, GEMIN5, TXNL1, SSBP1, TIMM23, UBE2N, PSMD14, MIMS1, ARHGEF2, PLRG1, PLAA, RSRC2, HAUS2, GHITM, EXO5, ZNF557, HSP90AB1, EIF5B, GAREM2, POLR1D,
GDAP1L1, ABL2, YTHDF2, TKTL1, RBFOX2, APOBEC3B, CFAP58, DTYMK, CCDC86, CA2, STYXL1, COQ10B, ZNF473, EIF3H, DCTN5, BCL2L2, C6orf89, RFPL4A, NOL6, POLR1B, METTL15, TOMM70

Decreased expression (886):
CALR, HSPA1A, TMSB4X, SERPINH1, CRYAB, CLU, DDIT4, LGALS3BP, HSPA8, FADS2, SMIM29, HSPB1, GSN, GPC1, EDN2, ASAH1, TSPO, CCDC167, SCD, DHCR7, RBP1, CLPTM1L, S100A6, TMEM109, TMEM160,
LOXL1, PDLIM1, HAPLN1, ERG28, TRAPPC1, THY1, MFAP2, MT1E, SFTPA2, CD81, RPS28, MT1X, S100A10, MRPL14, TMEM9, CNPY4, FTL, GSTM4, PRDX1, P4HB, PLOD1, GNAI2, GAMT, CPA4, GRN,
TNNI3, PRMT2, CTSB, OAZ1, CLDN4, ARL4C, FDXR, SSC4D, NTHL1, POTEF, RABAC1, METRN, BMP4, SCARA3, PHGDH, AP2S1, ARL2, TGM2, P4HA2, MBOAT7, NDUFB10, CALM3, GSDMD, PCOLCE, TIMP2,
CTSA, STX10, LAMA5, L1CAM, C19orf33, SLC33A2, HAPLN3, GM2A, SSNA1, TMEM132A, FSTL1, GUK1, LAMTOR4, MT2A, VPS72, PDXK, NDN, CTSL, PTRHD1, CALB2, CST3, AGTRAP, EMC10, MVP, UBL4A,
INTS1, ATOX1, TECR, FXYD6-FXYD2, CTSD, CNFN, IGFBP6, RHOF, C6orf15, REXO2, MYL2, TRIM16, NIPSNAP1, AP1S1, SPARC, TIMP3, POLR2J, ARF5, PHPT1, NAA38, ITGA3, HYAL2, SLC22A17, CDK2AP2, ROGDI,
TWF2, A1BG, P3H1, NAT14, JUND, RPLP0, SERPING1, CYB5R3, LAGE3, TNFSF9, THEM6, GALK1, CISD3, LOC112694756, LPCAT4, AP2M1, EIF5AL1, PPDPF, SDF2L1, TMEM37, REEP2, RPN1, POLR2E, NME1-NME2, LAMP1,
MARCKSL1, EIF4EBP1, SYNGR1, KRT75, RPS27L, FXYD5, FSCN1, OLFML3, TBCD, CYB5A, FZD2, LRPAP1, CRTAP, PPP4C, AHNAK2, TNNT2, MAP4K2, SDC3, KRT8, BEX3, PDIA4, TFDP1, MMP2, NUCB1, CALM1,
LHPP, WFS1, PTOV1, S100A4, PLCXD1, PAFAH1B3, CSK, MICOS13, FASN, ANXA6, MAGED1, AK5, PLCD1, SYTL1, MVD, MXD3, IFITM3, DHCR24, TPM1, DAG1, CHAC1, SH3D19, NME3, NDUFAF8, SDC1,
PMEPA1, ARPC1B, CCDC85B, S100A9, LY6E, TGFBI, IDH1, RPL18A, GLB1, CERCAM, TMSB10, MAGED2, TTYH3, C1QL1, MOGS, SEM1, NPC2, PLXNB2, SFXN3, SEC61A1, DGCR6L, F2R, GPNMB, NINJ1, SLC12A7,
TTYH1, LMNA, ZNHIT1, NPLOC4, NES, NME4, OST4, CD70, APLP1, TUBB, SNRNP25, RPL34, CSDC2, DHRS2, MRC2, ACTG1, TMED9, POLR2F, VKORC1, SREBF2, MXRA8, GSTK1, NDRG3, PCYOX1, B4GAT1,
IER3, TRAF7, KLHDC3, DYNLRB1, NT5DC2, DOK7, COX8A, TCF19, PNPLA6, EHD2, MYL6, CXCL14, IFI30, ARPC1A, MMP24, ZDHHC12, QPRT, SRPX, PPP2R1A, ISG15, TLN1, RNF138, STEAP3, HIGD2A, FKBP2,
FOXP1, COL1A1, S100A11, UQCR10, C1D, MAGED4B, TNNT1, SREBF1, RPS14, GAPDH, SHISA5, TMEM120A, C1orf198, RAD9A, IFITM2, LSM7, COL4A2, SUMO2, MGST3, LMBR1, DNAJB1, PRXL2B, GLIPR2, TMEM219, MYL9,
LOXL4, ADGRG1, LRRC20, DNAJA1, IFT22, UBE2L6, ALKBH7, PLAT, SOCS1, RTL8C, SNRPN, HDLBP, TMED4, RTN4R, PTK7, NDUFS5, DIPK1B, RNPEP, SLC27A1, MRPS34, CD320, EFNA1, MSRB1, DDOST, MED25,
MOSPD3, RAP2B, DBI, BRAT1, HRAS, SDC2, LINC02762, ANAPC15, PTMS, IGFBP5, MICA, ALDH3B1, EPHB3, BCKDK, HRCT1, CKAP4, PGAM4, CBX2, HDAC5, FDFT1, EFNA4, PLPP2, NEK6, MAP2K2, PDIA6,
POMGNT2, CLMB, RABGGTA, P3H4, CTSH, USB1, GAS6, CCDC102A, CACFD1, PNKD, PINK1, EIF4E2, NRM, TNRC18, TAF6, SMAD6, MMACHC, AKR7A2, LAMTOR2, CCL26, ANXA1, ITGAE, LRIG1, FSD1, PITPNM1,
PPP1CA, SLC7A5, MIMS2, NREP, CHST12, PIKFYVE, C1orf53, GLS2, ERP29, SLC38A2, INPP5J, FCGRT, PCBD1, DYSF, LCTL, MSMO1, FIBCD1, AP2A1, C12orf57, KRT81, PRKCSH, SELENOO, MAB21L4, HCFC1R1, TBCB,
BCL7C, BOK, SLC35B2, CYTH3, UBAC1, DNAJC8, CKB, GNA12, NADSYN1, MYPOP, CANT1, CDK5, ZCCHC24, MUC12, JMJD8, OBSL1, TMEM14A, GAS2L1, CNPY3, SLC25A1, PTMA, MAN1B1, NCSTN, ANXA8L1, CYB561,
EXTL3, PRPF8, SLC1A5, COL16A1, RIMS3, METTL26, CD151, COLGALT1, MVB12A, ECH1, MINDY4, SEMA3B, CYBC1, MMP14, DNASE2, ZBED11, CLSTN1, GNS, FBXO2, CALU, RTN3, ERGIC1, EPS8L2, IL18, COL6A1,
NBEAL2, GPC4, SLC29A4, TLE5, ERBB2, MMP9, DKK3, ARRB1, DTD1, EIF2S3, RPS29, STK25, BCAT2, CAPNS1, P3H3, SLC25A23, TXNRD1, WNT6, TSPAN17, PDZD2, NDRG1, SOX12, ASIC1, MAP3K6, BIN1,
RNASET2, TMEM53, SSR4, NCAM1, EHBP1L1, SLC26A6, MYDGF, NAGA, CCT7, PPT2, LAYN, TMA7, CAMK2G, GNPTAB, CARD19, SLC27A5, MKNK2, ACOT7, MUSK, HS1BP3, HR, SMPDL3B, IMPDH1, DNPH1, CLSTN3,
CAPN5, CYFIP2, ERGIC3, ANO10, VAT1, CMBL, PCYT2, CDKN1C, ARHGEF40, UBE2C, LSM2, DPYSL2, RNF187, CCDC80, ST3GAL2, KDELR3, NFE2L1, PCSK1N, SLC2A4RG, TCP11L1, SUN2, GNB2, TPT1, ABTB1, SMARCD1,
KIF3C, TEDC2, BRD3OS, LAMTOR1, CDA, B3GAT3, ANXA11, HSD11B1L, YIF1B, HSD17B4, LMNB1, MAGI1, HSPA5, TNFRSF1A, BCL2L12, FBXL15, MGAT4B, GPX8, CLEC11A, FNDC4, FAM89B, PCLAF, RCAN3, LMAN2, SRSF3,
SELENOW, MOB3B, SHMT2, CUEDC1, DPP3, LPCAT1, NDUFA9, SEMA3F, FOXO6, CCM2, UBA1, INSIG1, TPGS1, IFI27L1, SPTB, ALDH16A1, C1QTNF6, KDELR1, PPM1F, APOL1, STK11, FOXS1, SUN3, ALAD, KIAA0930,
AP1M2, PLCB3, CD99, RAB15, SNX21, SLC12A9, TIPE1, TCEAL2, KLK6, C5orf46, EVL, EPN1, NOTCH3, SNPH, COL5A1, GPR162, RAB7B, FAM229B, PSPH, SOD1, GPX3, KHK, WWOX, CCDC24, PROCR,
PXDN, VGLL4, DYNLL1, CA12, SP8, CNN2, CAV1, SCRN2, PCBP2, ENHO, GPT2, TINAGL1, CLPTM1, FIS1, CPNE2, VOPP1, NDUFA3, HACL2, NF2, ABCB9, CPSF1, RNASEH1, PAQR4, PFKM, RARRES2,
HEXA, UBE2L3, ASMTL, SIRT2, NDUFB7, HEXIM1, ALDH3A2, EPDR1, RCE1, FHOD1, KIF20A, RASSF4, WDR13, SLC66A2, ACKR3, UQCR11, SSBP4, FAAP20, SLC39A3, CCNG1, GALNT2, RPS11, MAPKAP1, SERPINE1, APMAP,
ATP6AP1, KCNH3, ACSS2, NDUFA2, PDPN, MICOS10, ECE1, CCND3, CYB561D2, GALNT17, ZNF358, LOXL2, SMARCB1, AP1M1, NUPR1, SLC67A1, SLC29A2, TNRC6B, C19orf81, PLD2, C1QTNF2, CRIP2, USP5, BCAP31, SPATC1L,
ITGB5, B4GALNT1, XPO1, SLC35D2, ITGA5, MAPK12, SLC25A10, COX5B, RAB43, KCNJ3, APOBEC3C, LTBR, KCNN4, RTKN, RNF26, COL18A1, TMEM25, FGF21, MCRS1, ADORA1, FBXO44, PDK2, TECPR1, MANBA, PPIB,
STMP1, VDAC2, TMEM258, NLGN2, COL4A1, UNC119, GNPDA1, ANAPC16, WIPI2, FBLN1, DGAT1, UXT, COX7C, SCRIB, TARBP2, TPGS2, TPST1, LTBP4, NDUFC2, TEX264, UBE2D4, SPATA33, PFKL, CBY1, AMIGO2,
TPST2, HDGFL2, MOV10, POMT1, C16orf95, MSLN, FLNA, EGFL7, RAB26, FAM114A1, SDK1, MIEN1, VPS26B, DENND10, ZNF740, TRMT112, EDEM2, EPB41L1, OGDHL, MYL6B, NELFB, TMSB15B, USP25, TCTN2, TRO,
PRAF2, ZBTB42, GAA, SDR39U1, GXYLT2, TNIP2, SPNS1, ATP6V0E2, DEF8, SLC7A11, ASL, KATNB1, S100A2, PHLDA3, TNS3, EMID1, MIB2, GLMP, PRKD2, SUMF2, ADI1, ACTN4, FLYWCH1, CX3CL1, ARF3,
RPL31, MVK, TMEM161A, MMP23B, HSPA1B, ITM2C, TRMT2A, HDAC7, MED24, KRT80, LYPD6, RAB31, FIBP, UNC45A, ERI3, PSAT1, MXD4, SRD5A1, IDH2, GPS1, EPHB6, KDM1A, VASH1, MEIS3, ZDHHC8,
MYRF, RITA1, BRICD5, MRPL34, AHSA1, PANX2, SLC6A6, IFI6, MPP3, PTPN18, ABHD4, BABAM2, WFDC3, MPRIP, LMF2, ARHGEF39, MPG, LAMTOR5, OS9, JDP2, PCDHGA1, SLC29A1, FBXW5, RAB40C, CARHSP1,
GIPC1, SLC6A4, TP53I11, COMMD6, IGSF9, TNIP1, TGFB1, LRP10, TREX1, FLOT2, GNB5, DUSP9, PIDD1, CTSV, PNKP, AEBP1, SIGIRR, HNRNPA2B1, OPLAH, MAP3K12, PGF, MSI2, REX1BD, BIK, UBL5,
SLC35F6, NIN, BUD31, CACNB3, FOLR2, SCAP, CCDC134, GTF3C1, PDGFRB, JUP, SYT17, DUSP18, ANKRD9, AGPAT2, ZDHHC3, TRIM3, CASTOR2, PSORS1C1, POFUT1, PHLDB1, CENPH, BEST1, SLC2A11, SHISA4, NECTIN4,
SYNPO, SPTAN1, ALKBH5, PYROXD2, LPCAT3, TMEM256, ZNF71, FKBP1B, POLR2L, HSPE1, ZNF511

Link: https://pubchem.ncbi.nlm.nih.gov/compound/10219
